Organism: Homo sapiens
Source: CM4AI KOLF21J CRISPRi Gene Perturbation Atlas, Harmonizome

Up-regulated genes (231):
ABCB11, ACACA, ACKR3, ACKR5, ACMSD, ACOD1, ADAMTS16, ADGRE2, ADH1A, AHCYL2, ALDH3A1, ALOX15B, ANO1, AQP7, AQP8, ASPA, ASPDH, BCKDK, BCL2L15, BFSP2, BHLHA9, C16orf86, C17orf107, CABP4, CALCOCO1,
CAPN14, CBLIF, CCDC177, CCDC27, CCDC34, CCL17, CDKN2B, CELA2A, CERKL, CFAP276, CFAP97D1, CFAP99, CIITA, CIMIP7, CLEC14A, CLRN2, CNTN6, COL6A5, CPLX3, CTTNBP2, CXorf58, CYP4A22, DAD1, DCST1, DDX53,
DNM2, DOK7, DRD2, DUXA, DYRK2, EGR2, EPB41L4A, ERAP2, EREG, ERFL, EXTL1, F5, FABP2, FBXO47, FGL2, FOLR1, FOXN3, FOXR1, FRG2C, GALNT15, GC, GCN1, GFRA3, GOLGA6L4, GPI,
GPR149, GUCD1, HMX1, HMX3, HPR, HSD17B1, IL10RA, IL1A, IL22RA2, ITGA10, ITGAM, ITGB7, KAT6B, KCND3, KCNJ9, KCNQ4, KIF1C, KIF3B, KLHL10, KLHL33, KLHL41, KRT222, LAMB4, LAS1L, LBX2,
LCN12, LCN15, LDB3, LGSN, LMX1B, LOC102724877, LRRC74B, LSG1, LYL1, MATCAP2, MBD3L3, MBOAT4, METTL13, MIP, MPIG6B, MRC1, MROH5, MUC20, MUC5B, MYMK, NCBP2L, NCR3, NDUFS4, NFAM1, NPY1R,
NT5C1B, NTRK2, NXPE1, OLFML3, OPALIN, OR1B1, OR51M1, OR6J1, OSGIN1, P2RX1, P2RX3, P2RX6, PAQR9, PARP10, PATE1, PCDHA2, PDCD6IP, PHETA2, PIWIL3, PKMYT1, PLAAT2, PLAC8L1, PLCXD3, PLEK2, PRAC1,
PRKCD, PRM1, PROX2, PRR4, PRRT1B, PRRX1, PSD2, PTGDR, PTPRQ, RAB6D, RAD9B, RGL4, RGS21, RHAG, RHOXF2, ROR1, RRH, RSPH10B2, SAA4, SAMD5, SBSN, SCRT2, SDR16C5, SERPINB3, SHCBP1L,
SHMT1, SLC2A9, SLC4A5, SLC6A4, SLC7A9, SLC9B2, SLFN14, SMAGP, SMPD1, SP6, SPATS1, SPIRE2, SPMAP1, SPMIP10, SPRN, SPTLC2, STMND1, SYCP2, SYF2, TAS2R3, TBC1D13, TBC1D7-LOC100130357, TCAP, TCP11, TET2,
TGM6, THEMIS, TMC7, TMEM176B, TMEM271, TMPRSS11E, TNC, TNFRSF4, TNFRSF6B, TNFSF15, TREML1, TSC2, TUBB1, TWIST1, UBE2H, UGT2A1, UGT2B7, USP17L2, VGF, VNN1, WFDC13, XCL1, XKRX, XPNPEP2, ZFAT,
ZNF208, ZNF426, ZNF529, ZNF79, ZSCAN29, ZSCAN4

Silenced gene: COX7A2
